Organism: Homo sapiens
Source: Harmonizome dataset LINCS L1000 CMAP Signatures of Differentially Expressed Genes for Small Molecules
Set type: small molecule perturbation
Association: gene-small molecule associations by differential expression of gene following small molecule perturbation
Measurement: gene expression by L1000 assay

Increased expression (57):
- 1060P11.3
- AGT (angiotensinogen)
- AHSG (alpha 2-HS glycoprotein)
- ALB (albumin)
- APLP2 (amyloid beta precursor like protein 2)
- APOB (apolipoprotein B)
- APOH (apolipoprotein H)
- C3 (complement C3)
- CCL20 (C-C motif chemokine ligand 20)
- CD44 (CD44 molecule (IN blood group))
- CEACAM5 (CEA cell adhesion molecule 5)
- CEACAM6 (CEA cell adhesion molecule 6)
- CEBPD (CCAAT enhancer binding protein delta)
- CES1 (carboxylesterase 1)
- CFD (complement factor D)
- CHEK2 (checkpoint kinase 2)
- CHI3L1 (chitinase 3 like 1)
- COLEC12 (collectin subfamily member 12)
- CPS1 (carbamoyl-phosphate synthase 1)
- CXADR (CXADR cell adhesion molecule)
- CXCL5 (C-X-C motif chemokine ligand 5)
- DMBT1 (deleted in malignant brain tumors 1)
- FGA (fibrinogen alpha chain)
- FGG (fibrinogen gamma chain)
- FKBP11 (FKBP prolyl isomerase 11)
- HIPK1 (homeodomain interacting protein kinase 1)
- HP (haptoglobin)
- IFITM1 (interferon induced transmembrane protein 1)
- IFITM2 (interferon induced transmembrane protein 2)
- IGFBP4 (insulin like growth factor binding protein 4)
- IGHD (immunoglobulin heavy constant delta)
- IGHM (immunoglobulin heavy constant mu)
- IL1RN (interleukin 1 receptor antagonist)
- KCTD12 (potassium channel tetramerization domain containing 12)
- KLF9 (KLF transcription factor 9)
- KRT10 (keratin 10)
- LDLR (low density lipoprotein receptor)
- LMO4 (LIM domain only 4)
- MTF2 (metal response element binding transcription factor 2)
- PER2 (period circadian regulator 2)
- POU2AF1 (POU class 2 homeobox associating factor 1)
- RBP4 (retinol binding protein 4)
- REG3A (regenerating family member 3 alpha)
- S100A8 (S100 calcium binding protein A8)
- SELENOP (selenoprotein P)
- SFTPA2 (surfactant protein A2)
- SFTPB (surfactant protein B)
- SLC2A3 (solute carrier family 2 member 3)
- SLC6A14 (solute carrier family 6 member 14)
- SLPI (secretory leukocyte peptidase inhibitor)
- SUCLG2 (succinate-CoA ligase GDP-forming subunit beta)
- TM4SF1 (transmembrane 4 L six family member 1)
- TSPAN8 (tetraspanin 8)
- TUBB2A (tubulin beta 2A class IIa)
- UNC13B (unc-13 homolog B)
- VCAN (versican)
- ZNF331 (zinc finger protein 331)

Decreased expression (38):
- RGS3 (regulator of G protein signaling 3)
- TNS3 (tensin 3)
- ITGAV (integrin subunit alpha V)
- SLC16A3 (solute carrier family 16 member 3)
- AMIGO2 (adhesion molecule with Ig like domain 2)
- CCL5 (C-C motif chemokine ligand 5)
- LBH (LBH regulator of Wnt signaling pathway)
- KRT7 (keratin 7)
- SERPINE1 (serpin family E member 1)
- LRRN3 (leucine rich repeat neuronal 3)
- GPER1 (G protein-coupled estrogen receptor 1)
- CDC42 (cell division cycle 42)
- TOR1A (torsin family 1 member A)
- INPP4B (inositol polyphosphate-4-phosphatase type II B)
- RHOBTB3 (Rho related BTB domain containing 3)
- TARP (TCR gamma alternate reading frame protein)
- FBN2 (fibrillin 2)
- SATB1 (SATB homeobox 1)
- COL4A2 (collagen type IV alpha 2 chain)
- COL4A1 (collagen type IV alpha 1 chain)
- CXCL10 (C-X-C motif chemokine ligand 10)
- MET (MET proto-oncogene, receptor tyrosine kinase)
- EPHB2 (EPH receptor B2)
- TRIL (TLR4 interactor with leucine rich repeats)
- CAV2 (caveolin 2)
- ADGRG1 (adhesion G protein-coupled receptor G1)
- COL5A2 (collagen type V alpha 2 chain)
- ADAM19 (ADAM metallopeptidase domain 19)
- PTHLH (parathyroid hormone like hormone)
- EIF5A (eukaryotic translation initiation factor 5A)
- PLAT (plasminogen activator, tissue type)
- DIO2 (iodothyronine deiodinase 2)
- CLU (clusterin)
- CDH3 (cadherin 3)
- S100B (S100 calcium binding protein B)
- CCDC92 (coiled-coil domain containing 92)
- COL2A1 (collagen type II alpha 1 chain)
- BAMBI (BMP and activin membrane bound inhibitor)

Set: BRD-K04853698_LDN-193189_A549_24_h_1.11_um
